Organism: Homo sapiens
Source: Harmonizome dataset LINCS L1000 CMAP CRISPR Knockout Consensus Signatures
Set type: gene perturbation
Association: gene-gene associations by differential expression of gene A following perturbation of gene B
Measurement: gene expression by L1000 assay

Increased expression (249):
CPA3, DNMT3A, GCA, PLN, CD52, CST3, LXN, TCIM, LYZ, RHOB, SERPINF1, SLC44A4, AQP9, GREM1, MS4A4A, GCH1, GGH, S100A9, CD36, GUCY1A1, TMEM47, SELL, HBB, VCAN, PPM1H,
DCXR, IFI44L, CLU, TMEM158, RSAD2, TLR4, RNASE1, ASPN, DCN, DDX60, ACKR3, PRKACB, CLEC7A, THY1, CPE, CCL19, TNFAIP6, TSPYL5, MNDA, GCHFR, SPTSSA, SLC15A2, IFI6, PCP4, CEP15,
TMSB15A, CXCL12, HSD17B6, IFITM1, C5AR1, CEACAM6, NETO2, CCL15, LGALS13, NREP, ETS2, ACAT2, ALCAM, ZNF652, MS4A6A, LY86, ISG15, OAS1, XAF1, IRAK3, IDO1, PAK1, RIPOR2, KCNE4, H1-0,
GUSBP3, DACH1, CD302, MEIS1, HMGB3, FGFR3, IFI44, CD300A, FXYD3, ARID4A, OAS2, MCOLN1, PLXNC1, CPVL, CPB1, RNASE6, FCN1, CD99, ATP6V1B2, CSRP3, MANSC1, FKBP1B, PPP3CB, SLC37A4, THBS1,
ARPP19, POLE2, FCGR3B, TSPYL4, PPP2R3C, CTSS, ROBO1, EPAS1, DACT1, SPARC, QDPR, INSIG1, ASH2L, UGP2, PIP5K1B, BASP1, SEC23A, CLEC4A, TXNDC9, ALOX5, ARMCX1, IL1R1, TMEM14B, FAR2, NIBAN1,
RNF144A, PSD3, PTK2, ANXA6, CDCA4, DPYD, CYFIP2, NRGN, HAT1, RHOT1, COL10A1, TREM1, PTGIS, HERC5, FGF13, DCK, MICAL2, GAS1, IFI30, ZEB2, ALPL, SLC1A2, DEPP1, MGAM, DPYSL2,
PPP3CA, SAMHD1, FCGR2B, SLC5A6, C1QTNF3, C7, AIF1, MSRB2, AKAP7, CD86, HOXB2, GUCY1B1, TSPAN13, RLIG1, IFITM3, RPS6KA2, CCR1, RARRES2, TOX3, CILP, CD48, TBC1D9, RAPSN, IL7R, COMMD8,
FBN1, FASN, NUDT1, CELF2, PLEK, HOPX, S100A12, BCL11A, TCEAL1, AOX1, MAP7, CXCL11, ERLIN2, RBM3, PDZRN3, ADH1B, CEP170, NCF2, PSME1, CBR3, HSD11B1, ANKRD49, LPAR1, TUBA1A, LY96,
CLC, PIGC, DOCK4, SERPINA1, CSF2RB, ARPP21, LANCL1, MPO, ELOVL6, CRIP2, CDC45, SLC27A2, LAMP3, NCOA1, CCNA2, VNN2, CSF3R, QKI, SYNGR3, PLPBP, CEP68, ITGA4, NAT1, FADS1, SAP30,
IDH2, ADRA2A, REG1A, NPY1R, SIAH2, TMEM106B, RAPGEF5, EFEMP1, F2R, GATA2, MX2, IMPA2, LCP1, EAPP, AK4, COCH, ARHGAP15, ZBED1, PRKCB, OSBPL8, ATP8A1, GCK, NDUFS1, NCF4

Decreased expression (250):
KRT14, PEG10, TM9SF3, ASS1, BHLHE41, MYOF, AMDHD2, KRT17, AREG, FCGBP, GAPDH, PLAAT3, KRT15, SIRT3, PTCH1, CDH1, MATN2, SLPI, KRT7, NVL, AKR1B10, APOD, PUF60, MPPED2, DSP,
RBM34, PTN, HSPA1A, FTH1, EIF5B, LAMB3, NDRG1, VEGFA, LAMB1, PERP, GADD45A, IPO13, CRYBG1, CA12, PODXL, ABCC3, AKR1C2, CCN2, FNDC3B, GNA11, PRNP, TMEM243, CRYAB, CITED1, AMIGO2,
DHRS2, EMP1, INAVA, AMOTL2, TACSTD2, ABCG2, MMP7, EFHD1, MET, PAPSS2, JMJD6, OXTR, NEAT1, ARHGEF7, SLC38A1, MALL, ITGB4, GSN, PLCE1, AKR1C1, RBM47, GOLGB1, ZC3HAV1, INHBB, FXYD5,
MXRA5, PPARG, ANKRD11, PGGHG, KRT16, CX3CL1, GOLGA8A, CA2, KLK5, PTPRE, EPS8L2, ZBTB35, UGT8, SCN3A, CASP10, KLF6, SCRIB, BMP2, KCNJ16, GABRP, FGF9, POLG2, CRABP2, ID3, PLPPR1,
MIA, EZR, KLF5, COL9A3, PKD1P1, NCOA3, RELB, IER5, INSR, IGFBP6, GPR17, CAV1, MICAL1, TRIM29, NAV2, KRT5, SGCE, IGFBP5, ITGA3, DUSP5, PLXNA1, RALGDS, CLDN4, RGS16, EIF4A2,
GPR107, CEBPA, OGA, SYNM, USP47, DNAJC2, LGALS3, SERPINB5, SCPEP1, PPFIA1, TIMP4, SOX10, IGSF1, SCNN1A, TNFRSF21, RHBDF1, SLIT2, SERPINB2, ARHGDIB, H2BC12, HBEGF, STC2, VAMP8, CAPG, SCGB2A2,
POFUT2, TFPI2, ESF1, PXN, RGCC, CLDN8, IL17B, ADIRF, XIC, MOCS1, SIGMAR1, KLK10, NFKBIA, RTN4, ITGA6, MMP1, TG, OFD1, PTTG1IP, CLCN7, EIF6, CHST11, PFKFB3, CCDC86, PPP1R15A,
SULT1C2, AP3D1, AKAP9, S100A10, SPRY1, FAM50A, KRT81, PLOD3, CHD4, DEGS1, PLXND1, NT5E, GPR87, CTSD, LOC283683, ZBED2, MT1X, BRD2, EIF4G1, MED1, CTSA, PPL, ENTREP1, NTRK2, LUC7L,
TGFBR3, TMEM255A, FAM110B, RABEP2, IPO7, MBL2, RRAGC, MAST4, H2AC6, TGFA, SYT17, CX3CR1, SMAD7, OGT, BPGM, CYP24A1, ATP1B3, MCM2, NPIPA1, EHD2, SCD5, ZMYND8, GNL2, GCLC, IFT140,
TAOK3, IGSF3, ANGPT2, NRCAM, TSHR, RBM6, MGLL, COL6A2, DENND1B, COL9A2, DUSP4, FOXE1, CHI3L2, CTSZ, WDR6, GRIK2, AGAP1, OPRPN, MXRA7, OPHN1, EXT1, SEC14L1, KLK6, LAMC2, POU2AF1

Gene set: SAA4
serum amyloid A4, constitutive.  (NCBI Entrez Gene Database, 6291)
Link: https://ncbi.nlm.nih.gov/gene/6291
